AF-10-QK79_10uM
Homo sapiens, Harmonizome dataset NIBR DRUG-seq U2OS MoA Box Gene Expression Profiles

Dose=10uM, Baclofen, GABA(B) Agonists targeting GABBR1, GABBR2 (Novartis, 2284)

Link: https://pubchem.ncbi.nlm.nih.gov/compound/2284
Set type: drug perturbation
Association: gene-drug perturbation associations by differential expression of gene following drug perturbation
Measurement: gene expression by RNA-seq

Increased expression (7):
RPL32, PPDPF, SPCS1, RBP5, TIMM8B, TNNT1, YWHAZ

Decreased expression (14):
- EIF3M (eukaryotic translation initiation factor 3 subunit M)
- DUT (deoxyuridine triphosphatase)
- ZNF451 (zinc finger protein 451)
- SEPHS2 (selenophosphate synthetase 2)
- CHRNB1 (cholinergic receptor nicotinic beta 1 subunit)
- MALSU1 (mitochondrial assembly of ribosomal large subunit 1)
- SLC39A10 (solute carrier family 39 member 10)
- ATP5F1E (ATP synthase F1 subunit epsilon)
- RPS12 (ribosomal protein S12)
- CEP57 (centrosomal protein 57)
- GEMIN5 (gem nuclear organelle associated protein 5)
- CLDN15 (claudin 15)
- EIF1AD (eukaryotic translation initiation factor 1A domain containing)
- BECN1 (beclin 1)
